# CRCGN013_HEPG2_24H:B13

Organism: Homo sapiens
Source: Harmonizome dataset Carcinogenome Chemical Perturbation Carcinogenicity Signatures
Set type: small molecule perturbation
Association: gene-small molecule perturbation associations by differential expression of gene following small molecule perturbation
Measurement: gene expression by L1000 assay

p-nitrosodiphenylamine 40.2 um perturbation at 24 h in HEPG2 (Carcinogenome)

Increased expression (346):
CDPF1, CNPY3, HSPA1A, LRP10, LCN2, ABCC5, EGR1, FOSL1, KIFBP, DNMT3A, BAG3, ATP11B, INPP1, TENT4A, FOS, RRS1, GADD45B, H2BC12, TUBB6, MLLT11, TIMP2, TXNRD1, ADGRE5, HSPA1B, TESK1,
HMOX1, SQOR, FOXO3, ABHD4, CHN1, RFNG, GADD45A, ALAS1, IER3, UBQLN2, HSPA6, CTSL, BAD, NR1H2, H2BC21, ATF3, RNMT, TIPARP, CDK7, SMIM40, ARID4B, SHB, IER2, SLC27A3, POLD4,
PPP1R13B, FOXD1, TBPL1, SNX13, IFNAR1, PRKCQ, PRR15L, MAP3K14, KIF5C, RAB21, NIT1, ZFP36, P4HTM, PLA2G4A, ARL14, SFTPB, DNAJB1, PMAIP1, KLF11, CEBPD, MCOLN1, DNAJB2, FUT1, NOTCH1, TRIB1,
UBE2A, YIPF3, TERF2IP, ZNF440, PRRX1, JUN, CCNA1, PLP2, HSPB1, DFFA, PIK3CA, FCHO1, SSBP2, CEP57, IL18RAP, TOMM34, PTK2, MVP, EIF5A2, IL4R, YOD1, TPBG, TCIRG1, CIAO3, ETS1,
TES, NRBP1, DLX5, MAPKAPK5, UPP1, ECD, KLHL21, MGAM, CYSLTR1, HOXA2, ANO1, NRDE2, GUK1, PRKAG2, TP73, TLR1, GARRE1, H1-2, PSMB8, DDX42, GATA2, HABP2, MMP2, CD55, TDP2,
MMP1, ZNF225, FKBP4, PMM2, KCNK5, NXF3, IL5, PTPRF, H2BC6, GSTA1, ZNF34, FGFR2, PFKFB3, BYSL, ADAMTS1, ANKRD36C, STX4, CCL1, RALB, PTPN7, EN1, DVL3, MUC1, IL1B, GSTA3,
DGKA, ELF4, LARP6, ZNF155, NHLH2, PDE9A, FOSB, DNAJA3, ANKRD10, GABRE, LYN, MBOAT7, PPY, ZNF362, AHNAK2, RGL2, JOSD1, PRDM13, XPO7, UST, MOB3B, IL18, ARL4C, TSPAN2, HPSE,
TMEM156, GRB7, KLF7, CITED2, CAMTA2, ARHGEF2, ZNF227, MYBL1, CASP4, NTRK1, ZNF154, DENND1B, ARNT2, JMJD6, ADAP2, ODR4, RTL8A, LPAR2, SNX7, KAT2B, ARMC1, MBTD1, FRS2, SLC7A7, RPP38,
DSE, IKZF1, ASCC1, ATP6V1D, CHAC1, NUP58, AADAC, TP53BP2, ULK1, ELOVL4, TREM1, PRPF3, GPRASP1, GDI1, LMBRD1, AATF, SOCS2, SDF4, FANCE, EZR, CEP97, KHDC1L, KCNK3, BRDT, GPR65,
CXCL2, EXO5, COL21A1, ARFGEF1, ZBTB7C, ZBTB5, NKX3-2, TNFRSF11A, FBXO28, KLF13, IER5, CCDC28A, UBE2L6, KRT12, HOXD3, MOCS1, RIPPLY2-CYB5R4, GPR63, CCL2, CYP11A1, TNFRSF12A, UNC5B, PPWD1, TJAP1, TBC1D15,
ATOSB, UBE2Q1, TAF1D, PIK3CG, VPS37B, SAYSD1, AMIGO2, HTR2C, ADM, ID2, FGF18, NRP1, KLRB1, TCEANC2, CXCR4, CRYZL1, JCAD, RAI14, CASS4, MTFR1, RCBTB2, PANX1, WBP2, THBD, TBCC,
VCPIP1, SNAI2, TMEM109, ANXA1, ANXA8L1, ZNF529, RIPK1, BIRC2, USPL1, GDAP2, DOCK10, GBA1, GJA5, SUPV3L1, CDKL1, TM4SF20, WLS, ZNF280D, SH3BP5, ZNF549, KIAA0408, FANCG, RTN2, FAABTP, MARK2,
SPINT1, IL15RA, RIOK3, RPGR, HIC1, HSD3B2, CMKLR2, PLAGL1, FOXF2, PCDH17, KDM6B, CLEC5A, PSMD2, TBP, GHITM, NIBAN1, UBE2W, H1-5, COL4A3, TEX12, PTTG2, PLCE1, DNAJC17, CLCA4, PI3,
GJB5, PRDM9, GNG12, ZNF682, DDX41, NKIRAS2, ZNF804A, ATP6V1H, ATP8B4, MED17, PRTN3, CCDC121, WIPF1, IL12A, DUSP11, SOWAHC, TEP1, NEUROG2, NABP1, RTCA, CCNL1

Decreased expression (273):
ETFB, PCCB, B4GAT1, PYCR1, TARBP1, KDM3A, PECR, G3BP1, SLC2A6, NISCH, ABCB6, ARFIP2, GNAS, TIMM9, CCNA2, LBR, SOAT2, NCK1, TRAP1, STUB1, PCK2, SUV39H1, PGM1, CDKN1B, LOC124907782,
TOP2A, HEATR1, TM9SF3, SKIC2, CDC20, C2CD5, HSD17B11, ZW10, THAP11, CDK1, SLC5A6, NIPSNAP1, PLK1, TSPAN4, CEBPA, ISOC1, LDHD, COG7, COG2, TCTN1, MRPS16, EIF4EBP1, CCNB1, PCBD1, GLOD4,
C5, MRPL12, USP6NL, ZDHHC6, DERA, UBE3C, TBC1D16, SLC27A5, WDR7, GAA, PIK3R4, PLEKHJ1, FAT1, AKR7A2, DNM1L, PSMG1, CD320, ERO1A, SPDEF, TXNDC9, AZGP1, ELAPOR1, ST6GALNAC2, R3HDM2, TLE1,
RPS4Y1, PLS1, MTCH2, AKAP8, FGFR4, ERBB2, PAFAH1B3, POLE2, POLR2I, SLC17A9, PGAM4, MRPL23, STK25, COPB1, NUP85, CNDP2, INTS3, NEK4, MAGED1, SIRT3, ATP7B, UROS, PSRC1, SLC37A4, ALDH7A1,
HMG20B, KLHDC4, SLC35B1, TWF2, DAG1, CDKN3, DLGAP5, MRPL35, TMED10, PXMP2, LARS2, AURKB, PDIA5, NGRN, POLR2L, LRIG1, LRBA, ERBB3, METTL9, PROS1, PIP4K2B, MYC, GCSH, GDPD5, TATDN2,
ENDOG, AURKA, POLR3K, TUFM, RPIA, FDFT1, FBXO31, NCAPG2, PEBP1, SP3, CCP110, BPIFA1, NFIL3, SRSF9, IDH1, PLOD3, HMGA2, TARBP2, IQGAP2, FKBP3, ENOPH1, PCNA, NNT, CDK4, ALG6,
UBE2NL, TMEM97, MNAT1, CA5A, TBC1D10C, TTC38, PRAF2, CERS1, ACSL3, RBM14-RBM4, ISOC2, CHRNB1, LSM7, KIF14, UTP20, PIGN, RBBP4, ATP6V0B, NAV2, NUP93, STAT1, CRYZ, SLC29A2, ABCF3, PLCB3,
DCXR, COQ2, ATP5PD, ANAPC1, CTR9, NPY, BCKDHB, SAA4, HDAC2, APOD, ADAM10, PROX1, ELAVL1, ANKRD17, RAB4A, BPNT1, AGL, SIK2, NUP210, NDUFA3, SYT17, WASHC4, GCAT, SLC25A12, SLC25A4,
CHEK2, SNRPF, DNAJC24, FIBP, ATP5MC3, DCPS, SLC45A2, CLIC4, TMEM33, GTPBP8, SLC16A6, PSME2, XPO1, HADH, NDUFS7, ASPSCR1, NME4, NANS, SCARB1, MLPH, ABAT, WDR12, PGAP2, SDHB, CADPS2,
CHPT1, DNAJC10, PKIG, MADD, ZNF106, PRPF4, DHRS4, TOP2B, PDF, HSD17B12, AACS, AP1AR, COX5B, PYGL, PNKP, DECR2, GCDH, NTM, PSME1, ALX1, DEAF1, SOSTDC1, CAPN7, NDUFA7, USF2,
RLIG1, GLT8D1, NDUFS3, NUP133, B3GNT2, NT5DC2, RPS5, SPTSSA, TYR, SCCPDH, GMDS, IGSF1, GMPPA, QPRT, CSTF3, WDR77, PFAS, HAT1, RGS2, RAB15, BIRC5, GDE1, SLC66A2
